CPC004 HCC515 24H-zoxazolamine-10.0
Homo sapiens, Enrichr library LINCS L1000 Chem Pert

Set type: genes differentially expressed after treatment with a drug or compound
Resource: https://clue.io/

Up-regulated or higher (82):
SFRP1 TXNRD1 AASS AMDHD2 IKZF1 TBC1D1 DTL CYLD FAM149B1 PARD3 PPP2R5B PCBD1 QPCT CCND2 NPRL3 IGHM ID4 CRBN HSPH1 LRPAP1 SYNGR3 IFT74 TNFRSF11B AAGAB FRMPD4
INTS9 CPSF4 RBPMS MAPK1IP1L KAZN GAPDH AKAP9 TAPBPL ADCY2 CCKAR NPR2 PNP CRTAP HIC2 BCL7C WASHC3 LSM14A NEMP1 DNMT1 EI24 ASAP2 ALOX5AP SOS2 POLR2I HUS1
MARS1 SMC4 GNAI1 PRAF2 TANC2 MAGOHB ACTL7A GGCX IQCK TALDO1 YME1L1 ZNF407 KDM3A NR0B2 PPP2R5D POLD4 RB1 PMP22 SEC23A CEP97 PRKX MVB12B ATP6V0E1 NPBWR2 NEU2
PTPN21 PPP1R14B MYCBP2 XBP1 NCR1 PRPF18 BEST2

Down-regulated or lower (34):
ACO2, AKT1, API5, AURKA, BEX4, BIRC2, CALM1, CASP10, CDKN2D, COL8A1, COPS8, CRB1, DHRS2, DPYD, ELAVL1, ESRP2, F11R, GLP2R, GNG5, GOLGB1, GPRASP3, GRN, HHEX, IDH2, IGFBP2,
LMF2, PPIG, RNMT, SCARB1, SPP1, TNFRSF4, ZNF821, ZNF83, ZNF91
